Organism: Homo sapiens
Source: Harmonizome dataset Tahoe Therapeutics Tahoe 100M Perturbation Atlas
Set type: drug perturbation
Association: gene-drug perturbation associations by differential expression of gene following drug perturbation
Measurement: gene expression by RNA-seq

Increased expression (100):
ERO1A, FAM13A, NDRG1, ITGB1, NAMPT, TSC22D2, SPTBN1, FHIP1A, TANC2, IGFBP3, RBPJ, ESYT2, SPAG9, CCNY, PGK1, KMT2E, WSB1, RBM39, INSIG2, AKAP9, HOOK2, ANXA2, SLC5A3, GFPT1, SRP54,
RAB1A, NFKBIA, OGA, MEF2A, RAB6A, ELL2, F3, NPEPPS, UBA6, PJA2, BZW1, HELZ, DHX15, SEC31A, BIRC3, RIOK3, HIF1A, FLNB, SMAD3, GRB10, BACE2, YTHDC1, KDM5B, MYO1B, SLC2A1,
ADAM9, PLOD2, SFTPA2, KRT19, P4HB, TTC3, P4HA1, SUCO, CLIP4, NFKBIZ, IRAK3, SEC23A, CCNL1, HERC3, PPARD, HNRNPA2B1, COPA, NUP58, GNPDA1, TRA2A, RAB8B, SNAPC1, COLEC11, FNDC3B, DAPK1,
CANX, HUWE1, BTAF1, KDM3A, PPP1CB, BNIP3, ITCH, ANXA5, MINDY2, MARCHF6, VEGFA, RLIM, SHROOM3, PFKFB4, CERT1, FGD6, CD47, ARRDC3, PTTG1IP, OPTN, KMT2C, KIRREL1, TMED2, ANKRD11, HPCAL1

Decreased expression (100):
TMSB10, UBC, MT2A, GAPDH, ASPH, PTMA, RPL23, MT1X, RPS27A, VIM, FTL, EIF1, HSPA5, AHNAK, ENO1, CD55, HLA-B, LOC112694756, JUN, S100A6, ZSWIM6, RNF213, IFI27, NRG3, NPM1,
COXFA4L3, PITPNC1, ACTG1, RPLP1, TMSB4X, RPL19, ALCAM, RPS19, PARP14, ISG15, RPS3, S100A10, ARHGAP26, B2M, PKM, POTEF, PCDH7, KRT8, EEF2, MX2, LAMC2, ARL6IP1, ITGA2, SLC38A1, PDE4D,
RPS8, TXNIP, SP100, EIF4A1, DDX60L, RPL34, ITGA6, PDIA6, MX1, RPS21, PDIA4, PMP22, AREG, EGR1, RSAD2, IFIT3, SEMA3A, NABP1, MMP7, GNB1, RPS24, RPS14, RASAL2, RAB10, SVIL,
IFIT2, RPS29, DST, DCBLD2, ZBTB20, EFNA5, RPS6, CATSPERB, TPT1, OSMR, ACTN4, RPS23, BAZ1A, DOCK5, RPL28, PDIA3, RPS5, PCBP2, RPS25, PRKCA, RPLP2, LY6E, IMMP2L, SDC4, IGF2BP2

Gene set: Methylprednisolone succinate_CFPAC-1
Methylprednisolone succinate perturbation in CFPAC-1 cell line (Tahoe Therapeutics)
